Gene list: CPC016 A549 24H-nnc 55-0396 dihydrochloride-10.0
Species: Homo sapiens
Database: Enrichr library LINCS L1000 Chem Pert
Set type: genes differentially expressed after treatment with a drug or compound
Resource: https://clue.io/

Up-regulated or higher (96):
ABCA5 ABCA6 ABI2 ABI3BP ABL1 ADCY9 AKR1C2 ALMS1 AMACR ARHGAP25 ARHGAP28 ARID4B ARPC2 ASAP3 ASB4 ATP2B1 ATP6V0E1 BATF BHLHE40 BHMT2 BMP7 C5 C6orf47 CACNA1D CACYBP
CBFA2T2 CBLL1 CCHCR1 CCKAR CDC20 CGREF1 CH25H CHRDL1 CHRNA3 CIZ1 CLASP2 CLPX CLTA CRBN CREB1 CYP2W1 DCAF8 DDX31 DENR DLGAP1 DLGAP4 DSG2 DTL ELP4 EOLA1
EP400 ETS2 FBXO11 FBXO24 FRS2 GHR GMNN GNB5 GPR12 GUCY1B1 GUF1 HK1 HLF HLTF HMBS HSD17B11 ID4 IDH2 IGHM INF2 ING1 IPO9 IQSEC3 ITGA8 KARS1
LSM14A MARS1 MOCS2 MSH6 MTF2 NAXD NCAPD3 NOTCH1 NPM1 NPM3 NPRL3 OLFML2B PROS1 RAD50 SHTN1 SNCA SOS2 STAT1 STK10 TRIM13 TRIM2

Down-regulated or lower (78):
- TLE1 (TLE family member 1, transcriptional corepressor)
- CAMK2B (calcium/calmodulin dependent protein kinase II beta)
- ZNF84 (zinc finger protein 84)
- CHD7 (chromodomain helicase DNA binding protein 7)
- TIMM17B (translocase of inner mitochondrial membrane 17B)
- GPLD1 (glycosylphosphatidylinositol specific phospholipase D1)
- CFLAR (CASP8 and FADD like apoptosis regulator)
- MAPKAPK5 (MAPK activated protein kinase 5)
- GUCY1A2 (guanylate cyclase 1 soluble subunit alpha 2)
- WASF3 (WASP family member 3)
- ATP6V1D (ATPase H+ transporting V1 subunit D)
- ARL1 (ARF like GTPase 1)
- PTPRK (protein tyrosine phosphatase receptor type K)
- ZNF839 (zinc finger protein 839)
- AGXT (alanine--glyoxylate aminotransferase)
- DDOST (dolichyl-diphosphooligosaccharide--protein glycosyltransferase non-catalytic subunit)
- CAPN1 (calpain 1)
- COL4A6 (collagen type IV alpha 6 chain)
- LRP10 (LDL receptor related protein 10)
- ATP5MJ (ATP synthase membrane subunit j)
- EIF4EBP1 (eukaryotic translation initiation factor 4E binding protein 1)
- ADAM3A (ADAM metallopeptidase domain 3A (pseudogene))
- CDC16 (cell division cycle 16)
- H2BC5 (H2B clustered histone 5)
- GBA1LP (glucosylceramidase beta 1 like, pseudogene)
- ANKRD36BP2 (ankyrin repeat domain 36B pseudogene 2)
- ACTB (actin beta)
- ESRRA (estrogen related receptor alpha)
- SSTR3 (somatostatin receptor 3)
- BAD (BCL2 associated agonist of cell death)
- GRK3 (G protein-coupled receptor kinase 3)
- ALAD (aminolevulinate dehydratase)
- CD86 (CD86 molecule)
- COL5A1 (collagen type V alpha 1 chain)
- FGFR2 (fibroblast growth factor receptor 2)
- IL1R1 (interleukin 1 receptor type 1)
- CLNS1A (chloride nucleotide-sensitive channel 1A)
- AGL (amylo-alpha-1,6-glucosidase and 4-alpha-glucanotransferase)
- WSB2 (WD repeat and SOCS box containing 2)
- GNPDA1 (glucosamine-6-phosphate deaminase 1)
- PAGR1 (PAXIP1 associated glutamate rich protein 1)
- ADCK2 (aarF domain containing kinase 2)
- AURKA (aurora kinase A)
- FKBP4 (FKBP prolyl isomerase 4)
- WNT7A (Wnt family member 7A)
- CLSTN1 (calsyntenin 1)
- SIKE1 (suppressor of IKBKE 1)
- CADM4 (cell adhesion molecule 4)
- ZC2HC1C (zinc finger C2HC-type containing 1C)
- ADGRE3 (adhesion G protein-coupled receptor E3)
- CD7 (CD7 molecule)
- BTD (biotinidase)
- RPL18 (ribosomal protein L18)
- H2AC8 (H2A clustered histone 8)
- GYG2 (glycogenin 2)
- FERMT2 (FERM domain containing kindlin 2)
- ZNF93 (zinc finger protein 93)
- CACNA1I (calcium voltage-gated channel subunit alpha1 I)
- PSME2 (proteasome activator subunit 2)
- APOA1 (apolipoprotein A1)
- ANKLE2 (ankyrin repeat and LEM domain containing 2)
- CHPF2 (chondroitin polymerizing factor 2)
- PLXNA1 (plexin A1)
- EED (embryonic ectoderm development)
- DAXX (death domain associated protein)
- OXCT1 (3-oxoacid CoA-transferase 1)
- XBP1 (X-box binding protein 1)
- AAK1 (AP2 associated kinase 1)
- CIAO3 (cytosolic iron-sulfur assembly component 3)
- CEND1 (cell cycle exit and neuronal differentiation 1)
- EPHA3 (EPH receptor A3)
- CILP (cartilage intermediate layer protein)
- ZNRF4 (zinc and ring finger 4)
- ZP2 (zona pellucida glycoprotein 2)
- DNAJC1 (DnaJ heat shock protein family (Hsp40) member C1)
- NALF2 (NALCN channel auxiliary factor 2)
- TRPM3 (transient receptor potential cation channel subfamily M member 3)
- ADCY1 (adenylate cyclase 1)
